Set: 3d TRZ
Species: Rattus norvegicus
Database: Enrichr library TG GATES 2020
Set type: genes differentially expressed in rat or human cells and tissues after a compound
Resource: https://toxico.nibiohn.go.jp/english/

Genes (60):
- Abcc3 (ATP binding cassette subfamily C member 3)
- Abcc9 (ATP binding cassette subfamily C member 9)
- Acp5 (acid phosphatase 5, tartrate resistant)
- Acsm2 (acyl-CoA synthetase medium-chain family member 2)
- Adh1c (alcohol dehydrogenase 1C (class I), gamma polypeptide)
- Aldh1a1 (aldehyde dehydrogenase 1 family, member A1)
- Arhgef26 (Rho guanine nucleotide exchange factor 26)
- Aurka (aurora kinase A)
- Ccnb1 (cyclin B1)
- Ccnb2 (cyclin B2)
- Cdc20 (cell division cycle 20)
- Cdca3 (cell division cycle associated 3)
- Cdkn3 (cyclin-dependent kinase inhibitor 3)
- Cenpf (centromere protein F)
- Chka (choline kinase alpha)
- Ctps2 (CTP synthase 2)
- Cyp17a1 (cytochrome P450, family 17, subfamily a, polypeptide 1)
- Cyp26a1 (cytochrome P450, family 26, subfamily a, polypeptide 1)
- Cyp3a23-3a1 (cytochrome P450, family 3, subfamily a, polypeptide 23-polypeptide 1)
- Cyp4a8 (cytochrome P450, family 4, subfamily a, polypeptide 8)
- Exph5 (exophilin 5)
- Gstk1 (glutathione S-transferase kappa 1)
- Ifi44 (interferon-induced protein 44)
- Ifit1 (interferon-induced protein with tetratricopeptide repeats 1)
- Isg15 (ISG15 ubiquitin-like modifier)
- Isyna1 (inositol-3-phosphate synthase 1)
- Jchain (joining chain of multimeric IgA and IgM)
- Kif20a (kinesin family member 20A)
- Kif22 (kinesin family member 22)
- Kifc1 (kinesin family member C1)
- Klhl25 (kelch-like family member 25)
- Knstrn (kinetochore-localized astrin/SPAG5 binding protein)
- Cdk1 (cyclin-dependent kinase 1)
- Lect2 (leukocyte cell-derived chemotaxin 2)
- LOC286987 (hemiferrin, transferrin-like protein)
- Mid1ip1 (MID1 interacting protein 1)
- Mx2 (MX dynamin like GTPase 2)
- Ngdn (neuroguidin)
- Nusap1 (nucleolar and spindle associated protein 1)
- Nutf2 (nuclear transport factor 2)
- Oas1a (2'-5' oligoadenylate synthetase 1A)
- Orm1 (orosomucoid 1)
- P2rx7 (purinergic receptor P2X 7)
- Pck1 (phosphoenolpyruvate carboxykinase 1)
- Pttg1 (PTTG1 regulator of sister chromatid separation, securin)
- Racgap1 (Rac GTPase-activating protein 1)
- Reep6 (receptor accessory protein 6)
- Spc24 (SPC24 component of NDC80 kinetochore complex)
- Spc25 (SPC25 component of NDC80 kinetochore complex)
- Steap3 (STEAP3 metalloreductase)
- Tiparp (TCDD-inducible poly(ADP-ribose) polymerase)
- Tmcc2 (transmembrane and coiled-coil domain family 2)
- Top2a (DNA topoisomerase II alpha)
- Trib3 (tribbles pseudokinase 3)
- Ttk (Ttk protein kinase)
- Tubb5 (tubulin, beta 5 class I)
- Ube2c (ubiquitin-conjugating enzyme E2C)
- Ugt2b1 (UDP glucuronosyltransferase 2 family, polypeptide B1)
- Ugt2b34l1 (UDP glucuronosyltransferase 2 family, polypeptide B34 like 1)
- Vgll4 (vestigial-like family member 4)
